# CPC006 SKMEL1 6H-BRD-K52075040-44.4

Organism: Homo sapiens
Source: Enrichr library LINCS L1000 Chem Pert
Set type: genes differentially expressed after treatment with a drug or compound
Resource: https://clue.io/

Up-regulated or higher (57):
PHGDH, POLD4, CPT1A, EDEM3, HEMK1, RPA1, PTK2B, CD84, AP2S1, WNT7A, SOX11, NPBWR2, RREB1, GLP2R, FAM234B, CHD8, IL16, PMP22, BCLAF1, ADD3, ESR1, NREP, MKNK1, UTP14A, DICER1,
HSPH1, MELK, REEP4, DPF2, VPS26C, RGS5, PTMA, WSB2, TJAP1, GAPDH, PLPBP, APEH, RNF167, EDA2R, CAPN10, HSP90B1, RPL18, ZNF586, EPS8, ST3GAL6, EDA, PNLIPRP2, KAT7, NPEPL1, RGS10,
TOMM70, PPCDC, NR2F6, ANXA2P1, CORO1A, ITGB3, PKLR

Down-regulated or lower (48):
- CASP6 (caspase 6)
- KCNK5 (potassium two pore domain channel subfamily K member 5)
- CCT8L2 (chaperonin containing TCP1 subunit 8 like 2)
- FFAR2 (free fatty acid receptor 2)
- PLEKHH3 (pleckstrin homology, MyTH4 and FERM domain containing H3)
- ADAM22 (ADAM metallopeptidase domain 22)
- BLOC1S1 (biogenesis of lysosomal organelles complex 1 subunit 1)
- OPLAH (5-oxoprolinase, ATP-hydrolysing)
- CHRNG (cholinergic receptor nicotinic gamma subunit)
- RAB3GAP2 (RAB3 GTPase activating non-catalytic protein subunit 2)
- ATP2B1 (ATPase plasma membrane Ca2+ transporting 1)
- GYPA (glycophorin A (MNS blood group))
- B4GALT7 (beta-1,4-galactosyltransferase 7)
- DNAH6 (dynein axonemal heavy chain 6)
- NSUN5 (NOP2/Sun RNA methyltransferase 5)
- OXCT1 (3-oxoacid CoA-transferase 1)
- LPAR2 (lysophosphatidic acid receptor 2)
- ASGR2 (asialoglycoprotein receptor 2)
- FH (fumarate hydratase)
- CCNA1 (cyclin A1)
- ARHGEF6 (Rac/Cdc42 guanine nucleotide exchange factor 6)
- ADAM23 (ADAM metallopeptidase domain 23)
- ZNF862 (zinc finger protein 862)
- ASB1 (ankyrin repeat and SOCS box containing 1)
- BAD (BCL2 associated agonist of cell death)
- NALF2 (NALCN channel auxiliary factor 2)
- HROB (homologous recombination factor with OB-fold)
- PTPRF (protein tyrosine phosphatase receptor type F)
- SUV39H1 (SUV39H1 histone lysine methyltransferase)
- CCZ1 (CCZ1 vacuolar protein trafficking and biogenesis associated)
- ZNF83 (zinc finger protein 83)
- DEXI (Dexi homolog)
- PRAF2 (PRA1 domain family member 2)
- SPAG7 (sperm associated antigen 7)
- LST1 (leukocyte specific transcript 1)
- EIF4EBP2 (eukaryotic translation initiation factor 4E binding protein 2)
- GOLGA2 (golgin A2)
- CIAPIN1 (cytokine induced apoptosis inhibitor 1)
- FBXO7 (F-box protein 7)
- DOCK6 (dedicator of cytokinesis 6)
- FZD1 (frizzled class receptor 1)
- CARTPT (CART prepropeptide)
- MYL9 (myosin light chain 9)
- ZNF821 (zinc finger protein 821)
- LSR (lipolysis stimulated lipoprotein receptor)
- KAZALD1 (Kazal type serine peptidase inhibitor domain 1)
- DNAJB1 (DnaJ heat shock protein family (Hsp40) member B1)
- NR4A3 (nuclear receptor subfamily 4 group A member 3)
